Silenced gene: NSD3
Species: Homo sapiens
Database: CM4AI KOLF21J CRISPRi Gene Perturbation Atlas, Harmonizome

Up-regulated genes (213):
RUFY4 PCDHGB2 MROH2B IL1R1 PRSS53 CD38 SYF2 ZNF575 CHRAC1 SPRING1 RTL5 NPIPB15 USP22 SPINK13 AQP7 FBXO15 CCR3 CCDC42 ZNF560 PRRT1B TMEM271 CYP3A4 TMEM100 GJA4 ARL5C
ATOH1 H3C8 MMP20 CTRB1 MC4R PCDHA6 KNG1 ANXA8 SLC25A41 SFTA2 AP1S3 LOC107986837 TMEM254 NCF1 CLDN14 ITGAL TRIM3 CYP2C19 CYP2J2 KLRC2 MTNR1B CMTM2 CLEC3A CHD2 GPAT2
ATG9B HIGD1C FOXP3 SHOX2 PTGS1 GLRB PDK4 MUC1 KRT3 XKRX ITGBL1 MYO1A OR1C1 MED15 FOXR1 PPEF2 HCST CMTR1 ICAM4 GJA9 SPDYE17 ARHGAP11A PAK4 PCDHA2 ICAM1
TMIGD2 AMHR2 CRYGS CT55 C19orf67 SPMAP1 TSKU FZD1 LRRC66 GASK1B RSPH4A OLAH ODAPH GYS2 TSHZ1 PLA2G3 HDC EFCC1 ABHD14A CPO GP1BB COMP ASIC3 SHISAL1 CIB4
NXPH3 GAD1 FZD3 GHRH DCST1 QRFP CLEC6A ZNF648 FPR2 SLC38A11 NANS CTSS SFRP4 SLAMF1 GATA3 EXOSC6 PDE6A CCNA1 CSF1R TMEM266 GLYATL3 OR1A1 QNG1 ZBTB47 BTC
ITIH2 MOB1B KCNK7 TBX1 PXDC1 PHB1 CLIC2 GAB4 C2CD5 CLDN15 LPO NRN1 BATF GOLGA6B PCDHGB1 CNGB3 DOK7 VRK2 ALDOB OVCH1 LIMS3 NANOS3 B3GNT8 STYX AIMP1
TXNDC8 PEAR1 ERVV-1 PLA2G2C RHEX SLC28A3 ETNPPL NPFF CLIC4 TUBB1 NT5DC4 CKM RSPH10B TSN SMIM45 INSM1 MYH1 LRRC46 PATE1 S100A5 ZCCHC12 MAMLD1 CD80 AADACL4 PDILT
SRPK1 IL2RA CLRN2 IL22RA2 CCDC152 SERPINB8 ARMC6 H2BC3 IQSEC2 GOLGA6C OR52A5 H2BC1 CREB3L3 STAB1 OR4D2 SLC22A8 LAMB4 CELA3B FAM25G OTOF FAM43B GGTA1 SIX6 CCN6 VPS13C
MS4A6A TMEM119 ZFYVE27 SPATA31G1 RNASE1 PGC GBX2 EFCAB9 LGR5 SLC6A2 OR5V1 HRH1 UTS2
